VU-0418000-1
Homo sapiens, Enrichr library LINCS L1000 Chem Pert Consensus Sigs

Set type: genes differentially expressed after treatment with a drug or compound
Resource: https://maayanlab.cloud/sigcom-lincs/#/Download

Up-regulated or higher (247):
CRTAP GREB1 ATP10B OAS1 PBX3 MCL1 NDN LY6E RPS6KA2 DACH1 FAXDC2 DLK1 CCNB2 LDLR CFI LYPD1 CEACAM1 MOXD1 KIAA0753 CRYBG1 LXN CDC42EP4 ID4 OXR1 GDF15
FZD6 TENT5A SLC15A2 LMO3 E2F2 ASRGL1 PPM1A TMEM100 PLTP IFITM1 ASAP1 NR2F2 C7 PALMD FADS1 DLST FDFT1 RGL1 GULP1 BPIFA1 IDI1 CHODL RBP1 OAS3 SPARC
NRIP1 COL14A1 PAGE4 IFI27 DNAJC12 FEZ1 CHD9 WFDC2 AKR1C3 MUC16 PGC IGF1 RAB38 CAVIN3 CD200 ASCL1 HOXD1 VPS28 FRZB PEG10 GPX2 SCYL2 TCIM ZBTB10 PLN
ELOVL5 SFTPC PUF60 LPL OVGP1 SOX17 NID1 UTRN ST3GAL5 HERC5 INSIG1 AREG SPON1 DHRS11 CEACAM6 ALDH1A2 SPON2 CD99 CEACAM5 CTSK SELENOP PTN SERINC5 TFF3 TXNIP
SPINK1 IL17RB CSTA ACAT2 FDPS HPGD SLC5A6 GEM S100A8 ECM1 CLIC5 LGALS1 CLGN SEMA4C MEIS1 ZBTB20 SC5D SORBS1 EGR3 CYCS SPRY4 ELF3 SLC34A2 SLIT2 CYP51A1
AKAP12 HSF2 KHDRBS3 MX1 TGFBR3 SCD ARHGAP26 SYBU NPIPB3 HELZ DCN MSMO1 CKS2 AMACR LAPTM4B CAST SINHCAF ALDH1A3 QPRT MSLN NCK1 AIFM1 TMX4 MUC4 OXTR
SCGB1A1 SFRP1 PELI1 AKR1C2 TGFBR2 SQLE ST6GAL1 GSTM5 EYA1 ANXA2 CALHM2 FADS2 NSDHL GMPR NR4A2 IFI6 STX3 RNF144A EGR2 GSN SFRP4 CYP1B1 FBLN1 HMGCS1 TFPI
HSD17B7 BTG3 CHRNA3 RAB32 KLK6 NPY GPM6B DHCR7 ISG15 RGS17 DHCR24 PNMA1 ATP1A1 ALAD IRS2 SFTPA2 SCML1 PHTF1 RAB4A MAN1A1 TTC39A C1S F13A1 HLA-DRA MAPKAPK5
PHF20L1 SPRY1 LPAR6 GPATCH8 ANKRD28 PDE8A PANK3 PLAT FASTKD5 TPPP3 MDK LCN2 ALOX15B HMGB3 ROBO1 VEGFD S100B CYP4B1 GAS7 CHL1 NSG1 SERPINH1 RNASE1 GOLPH3L CHRDL1
ADH1B MYH11 TIMP1 MEIS2 CAPN2 FLRT3 HP RARRES2 AGTR1 WLS PRDX2 SERPINF1 CES1 APOD DNAJB6 INAVA ZNF589 HTR2B MBOAT7 DKK3 TEX10 IFIT1

Down-regulated or lower (246):
ABCG1, ACOT9, ACTA1, ADA, ADAMDEC1, ADCY1, ADM, AIM2, AKAP9, ALDH1A1, ALDOB, ALOX5AP, ANAPC13, ANGPTL4, ANK3, ANP32A, ANXA10, ASAP2, ASNS, ASPN, ATP13A3, ATP6V1D, ATP9A, ATXN10, BASP1,
BDNF, BGN, BIK, BLNK, CA11, CA12, CA2, CBS, CBX6, CCDC86, CCR5, CD247, CD27, CD3D, CD72, CD9, CD96, CDA, CHI3L2, CLIC3, CLNS1A, CNPY3, COL5A2, COXFA4L2, CRISP3,
CRTAM, CRYAB, CSF2RB, CSRP2, CST1, CST7, CTSZ, CXCL10, CXCL11, CXCL9, CYP26B1, DDX50, DNAJB2, DSG2, EFHD1, EIF2S3, EN1, EPB41L4B, ERBB2, EVI2A, F3, FAM234B, FBN2, FBXO11, FOXE1,
FOXG1, FPR1, FYB1, GALNT2, GALNT7, GBP1, GFOD1, GJA1, GLIPR1, GRB14, GZMB, GZMK, HAMP, HEBP1, HIBCH, HK2, HMOX1, HOXB6, HOXC10, HOXC4, HOXC6, ICAM2, ID1, ID3, IDO1,
IFNAR1, IFRD2, IGF2BP3, IGFBP1, IGLL1, IKZF1, IL15RA, IL2RG, INHBE, IRS1, ITGA5, ITK, JAG1, JMJD6, KCNJ16, LAMA5, LCP2, LGALS2, LIMCH1, LRRC8D, LTBP4, MAFB, MAGEA12, MAGEA3, MAGEA4,
MAGEA6, MAP7, MET, MGAM, MICAL2, MRPS10, MRPS16, MSRB1, MT1M, MT1X, MTA1, MXI1, MYC, MZB1, NAT1, NCOR2, NDRG2, NEBL, NEFM, NELL2, NNMT, NQO2, NRN1, NUDCD3, P3H2,
PACSIN3, PAN2, PDE8B, PFN2, PIM1, PITX1, PLAAT3, PLAAT4, PLCB3, PLS3, PMM2, POLR2I, POSTN, PPAN, PPP1R14B, PPP3R1, PRF1, PSMB8, PSMB9, PSMF1, PTPRCAP, PVALB, PWP1, PXDC1, PXMP2,
RABAC1, RBM34, RCAN1, REG1A, RGCC, RGS13, RGS4, RGS5, RIMS3, RRP12, RRP1B, RRS1, RTN4, SAMSN1, SCO2, SECTM1, SHMT2, SIM2, SIRPA, SLAMF7, SLC25A17, SLC2A10, SLC2A5, SLC38A1, SLC38A4,
SLC39A14, SLC3A1, SLC7A1, SLC7A5, SLCO4A1, SNAP25, SPATA20, SPEG, SPEN, SPINT2, STAP1, STC2, SULT1A1, SYNDIG1, TALDO1, TBCB, TCF4, TDO2, TFF1, TG, TGFB2, THBD, TMEM14A, TNFRSF11B, TNFRSF1A,
TNNC1, TNNT1, TNS3, TOX, TPD52L1, TPM2, TSHR, TUBA4A, UCK2, VAMP1, VEGFA, VNN1, VOPP1, VPS51, VSNL1, WNT5A, WTAP, XPNPEP1, ZDHHC6, ZIC1, ZNF146
